Ethinylestradiol-190 uM in DMSO-Rat-Primary rat hepatocytes-0.67d
Rattus norvegicus, Enrichr library DrugMatrix

Set type: genes differentially expressed in rat or human cells and tissues after a compound
Resource: https://ntp.niehs.nih.gov/drugmatrix/

Up-regulated or higher (389):
Acy1, Fads3, Hsd17b6, Arpin, Acta1, Rpl12, Rufy1, Tbca, Cyp51, Mrps23, Ammecr1l, Gstm1, Cycs, Akr1a1, Nek9, Mtmr11, Rmi1, Pdk2, Txnl4b, Glmp, Xpo1, Hspe1, Phlda3, Skic8, Mrpl9,
Stk38, Pdlim5, Gstp1, Tmem147, RGD1561117, Snx2, Rpl23, Copg1, Serpina3n, Rps19, Tpp1, Gars1, Dnajb9, Fat1, Sft2d1, Ing4, Ppp1r15a, Rab5if, Itprid2, Ptprj, Pgap6, Mrto4, Ddx39a, Reep6, Copa,
C1qbp, Nme1, Ctsf, Oser1, Rps6, Ppif, Anp32a, Pnpla2, Commd6, Gc, Gpat4, Adprs, Popdc2, Ubqln1, Vdac2, Hmga2, Npm1, Rhoa, Gripap1, Pelo, Tubb4b, Rrp7a, Cdh1, Cd276, Tmed10,
Stap2, Gdi2, Apoa2, Rpl39, Hspa8, Ccng1, Dusp22, Acta2, Gar1, Atp6v0b, Sult1a1, Uap1l1, Sars1, Orm1, Ca3, Grpel1, Cnn3, Spp2, RGD1563521, Sod2, Cog3, Enpp3, Abcc2, Ptpn11, Cnppd1,
Rbm10, Apoe, Pi4ka, Bin1, Erlin1, Manf, Nr0b2, Ugdh, HIAT1, Ccdc51, Sertad1, Plrg1, Sorbs2, Ppm1b, C1h11orf98, Pdia4, Ddx50, Ppp2cb, Tor1b, Cops4, Manba, Tmed2, Psme4, Apoa1, Arl8b,
Akr1b15, Nubp1, Fez2, Mapk6, Ccdc47, Ccl2, Smad5, Nupr1, Pdrg1, Stmn1, Canx, Psmb10, Ang, Itm2c, Cnpy3, Hspa5, Polr3a, S100a10, Sf3b2, Serp1, Nploc4, Pacc1, Nsun2, Gadd45a, Psmd2,
Bzw1, Zfp36l1, C13h1orf115, Lrrc42, Chmp5, Kcna2, Osbp, Nfe2l2, Hmox1, Cxcl1, Plk2, Armc10, Rhot1, Cdc50a, Bms1, Sox4, Psme3, Slc48a1, Gpx2, Ngdn, Cdh17, Srxn1, Ypel3, Fam216a, Mrpl28,
Scamp2, Ybx3, Cnih4, Myadm, Scamp4, Fam120a, Acads, Trpm7, Pgrmc1, Dnajc3, Gtf2b, Sec23b, Dgat2, Ube2j2, Herc4, Psmb7, Cp, Ttn, Mrpl16, Fbxl5, Fetub, Vps11, Zfp688, Dkc1, Hexa,
Actl6a, Esam, Pttg1ip, Arfgef1, Fkbp1a, Mgmt, Glod5, Pmvk, Ak3, Larp4b, Cth, Stk10, Bri3, Tpm4, Pole4, Bysl, Eif3a, Rnf130, Mbl1, Srm, Etf1, Hbs1l, Rpl10a, Dnajc15, Clta,
Gtpbp2, Fads1, Kmt5c, Lars1, Fth1, Cog2, Mthfd2, Tm9sf2, Ubl3, Uqcrc2, Rsad2, Tln2, Cul3, Prkci, Mgat3, Ctsl, Wdr83os, Sdcbp, Pecr, Tacr1, Slc3a2, Pkp2, Ran, Nlgn2, Dennd5a,
Hmgn1, Serpina10, Plat, Baz1b, Plbd2, Tagln, Golga7, Rpl10, Eif4e2, Srsf5, Uso1, Iars1, Gbe1, Comtd1, Acsl4, Banf1, Hikeshi, Ube2j1, Selenop, Alb, Tpt1, Chac1, Slain2, Mtor, Med1,
Armcx3, Trim28, Wars1, Anxa5, Litaf, Mst1, Snx3, Pcbp1, Lypla2, Csgalnact2, Plpp2, Azgp1, Tmem256, Mfn2, Cacybp, Cr1l, Scp2, Ifrd1, Comt, Nptxr, Tm4sf4, Plekhb2, Sec22b, Eef1b2, Zfand6,
Cdkn1a, Itgb1, Timm8a1, Ubr7, Slc27a2, Atp5f1d, Minpp1, Hspb8, Tubb5, Hadhb, Pnp, RGD1561181, Mrpl41, Psmc1, Mtus1, Dnpep, Prdx1, Rhog, Prph, Copb2, Ahcy, Ywhag, Rbp1, Stip1, Tmem175,
Mogs, Gpbp1, Fbxo7, Atp5mc3, Zfp598, Pccb, Rps15, Osgin1, C9, Abhd17c, Gsta2, Acadm, Asns, Myh9, Arf4, Plpp5, Selenof, Slc35f5, Timm13, A2m, Yars1, Sdhb, Adipor2, Rfwd3, Bag3,
Clu, Arih1, Akt2, Cavin3, Creld2, Smim14, Casp4, P4hb, Trappc10, Dusp2, Babam2, Acsl1, Fbxw11, Rnf10, Trpc4ap, Fkbp11, Klf4, Dot1l, Sypl1, Apoc1, Esd, Herpud1, Naxd, Prps1, C1s,
Rps11, Adora3, Elovl1, Abcf2, Eif5, Rars2, Adtrp, Nr1h3, Ccdc43, Tmem222, Gfer, Gspt1, Vkorc1, Phb2

Down-regulated or lower (211):
Atp5mc2, Wdr13, Smox, Tmod3, Atp5po, Yrdc, Cdc42, Zwint, Akr7a3, Psme1, Ube2g2, Urod, Bsg, Mif, Golt1b, Mdh2, Acadl, Agt, Ssr2, Hp, Pfdn5, Vdac3, Dus1l, Uqcrh, Adh1c,
Sft2d2, Abcb11, Hrg, Sc5d, Sptbn1, Cd63, Churc1, Dio3, Calm2, Puf60, Selenoh, Cideb, Tmem128, Cpb2, Ninj1, Immt, Mtarc2, Lgals3bp, Ddi2, C2, Psma5, Nup37, Plg, Dalrd3, Tgm2,
Prdx2, Gusb, Nedd8, Guk1, Dsp, Lgals3, Aplf, Cxcl9, Nsdhl, Vtn, Mgst1, Retsat, Pgm2l1, Insig2, Rarres2, Ddx6, Slc22a18, Wsb2, Flna, Psme2, Ndufaf8, Dhrs1, Il15, Wfdc2, Tnfrsf9,
LOC684894, Pts, S100a16, LOC120101643, Cd14, Pgam1, Srsf11, Jtb, Ttc19, Tagln2, Lrpap1, Polr1h, Cstb, Parp2, Vps9d1, Acaa2, Pnrc1, Prelid1, Grhpr, Rnf19a, Babam1, Wdr1, Cdv3l1, Snrpel1, Cisd1,
Adss2, Lurap1l, Cfap126, Cope, Psmd4, Ndufa3, Clcc1, Pdlim1, Tpd52l2, Rnase4, Mrpl17, Agrn, Tmem50a, Fnbp4, Ei24, Cd2ap, Larp7, Cmc1, Rpl32, Mrfap1, Rras, Pdcd6ip, Havcr1, Rps3a, Rpsa,
Apoa5, Sub1, Ndufb8, Adam15, Tprg1l, Stmp1, Ndufa5, Macroh2a1, Rpl6, Ppa1, Rpl21, Snw1, Proc, Usp18, Sec11a, Mrps5, Lage3, Ldhal1, Psmb9, Apcs, Fam111a, Ndufb7, Cnp, Txn1, Kdelr2,
Ugp2, Ccz1, Ndufb11, Tmed9, Btg2, Rps17, Mat2b, Tmem43, Copz1, Adm, Tsku, Dstn, Arl6ip5, Ldha, Trak2, Echdc1, Perp, Slc25a3, Slc22a1, Oas1k, Slc16a3, Pah, Snx5, Tars1, RGD1565157,
Dst, Tmem176a, Polr2g, Swi5, Hprt1, Fcgrt, Mterf4, Lcn2, Sdhd, Pgk1, Arhgef7, RGD1564906, Cops9, Nme2, Egln1, Slc31a2, Urah, Stx4, Lgals8, Irf7, Cyp2c22, S100b, Gnb1, Ephx1, Atp6ap2,
Shfl, Aldh3a2, Plin3, HSD3B, Srd5a1, Tes, Ostf1, Psmb3, Cfl1, Lcat, Tulp3
